# LJP007 PC3 24H-PHA-767491-0.37

Organism: Homo sapiens
Source: Enrichr library LINCS L1000 Chem Pert
Set type: genes differentially expressed after treatment with a drug or compound
Resource: https://clue.io/

Up-regulated or higher (13):
STEAP1 RARRES2 BIK PLAU TPD52 MUC16 SNAI2 SELENOP SOCS2 FGFR3 GBP1 IGFBP2 COL1A1

Down-regulated or lower (47):
RHOBTB3, IGFBP6, WEE1, LMO2, PEG10, TXNDC9, DCN, PDGFRA, PRG2, TNFSF10, RNF128, EGFR, CDKN2C, VTCN1, NOTCH2NLA, YWHAE, VDAC1, ATP9A, LIMCH1, MYL6B, LTF, NFIB, TFPI, APOD, REEP1,
RPS11, DMD, DAB2, GATA3, PCLAF, ISG15, DLC1, HPGD, ABCA8, GULP1, TGFBR3, MGLL, FZD7, GALC, MGP, EGR3, SCGB1D2, STOM, PDGFC, SCGB2A2, FOLR1, PROM1
